Organism: Mus musculus (genes given as human orthologs)
Source: Harmonizome dataset RummaGEO Gene Perturbation Signatures
Set type: gene perturbation
Association: gene-gene perturbation associations by differential expression of genes across RNA-seq samples from NCBI GEO
Measurement: gene expression by RNA-seq

Decreased expression (25):
TPST1, ABHD14B, ZAP70, A1CF, CAPN10, PEX5, MKX, TTPA, HMGCL, PERP, ABCC6, PEX7, SUGCT, HSPA5, HYOU1, RPS27L, EBAG9, SRPRA, RXRA, GAL3ST1, TMEM254, SMAGP, TMEM102, MID1IP1, TGDS

Set: GSE108547_2_v_0_a1cf_mouse
wt liver strain c57bl/6 age 6 8 weeks old wild type vs ko liver strain c57bl/6 age 6 8 weeks old a1cf / (RummaGEO, )
Study: GSE108547
Link: https://rummageo.com/term-search?q=GSE108547
